Organism: Homo sapiens
Source: ChEA3 benchmark signatures
Content: genes that go up after a single transcription factor is knocked out, knocked down or overexpressed (GEO study)

Genes (340):
GAS7, GAA, OLFML2A, GPRC5A, PTPRO, SLAMF1, CXCL12, EGR3, GEM, BDNF, TGFBR3, RHOBTB1, NR3C1, TFAP2C, SEMA6A, PDLIM2, FOXC1, DSP, CYP1B1, PMP22, MYLK, MAP2, BACH2, SYNE3, RPS6KA5,
TGFB1I1, SOSTDC1, PLK2, MARCHF3, LIMCH1, HEY1, S100A10, IGFBP7, PRL, C1R, PTGFR, ARHGAP29, SNED1, PPIC, SPRY2, DACH1, DENND2A, ZNF804A, IL33, LRP1, TRIM62, MGLL, FAP, CDC42EP3, LRRC17,
LITAF, TMEM45A, NR4A2, PTN, COL6A3, DAB2, SNAI2, MME, NT5E, LRRC32, NBEA, CLIP3, NUAK1, CALCOCO1, FOXO1, CRISPLD2, SELENOP, OSR2, DAAM2, NDRG1, ANOS1, LINC00312, SEMA6D, FZD7, MEF2C,
SOBP, DPYD, TGFBI, PHLDA1, UPP1, SNX7, SAT1, LMO2, SYNPO, LTBP1, FAR2, RAI14, FAM110B, NUPR1, FGL2, PDGFRL, ATP10D, ITGA4, IGFBP3, CYTL1, COLEC12, SCRG1, DKK1, LPAR6, KCNMB4,
PDGFRB, OPTN, TRIB3, PCK2, CXCL14, CXCL8, TSC22D1, IGFBP5, UGCG, RIN2, RFTN1, THSD7A, ALDH1A3, TRAPPC6A, ADM, PINK1, IFI44L, ABCA8, LGALS3, ATP2B1, PLCB4, MANBA, SERPINF1, KIF5C, CUL7,
GUCY1A2, ADGRL2, ADRB2, ZCCHC24, CRABP2, GATA6, INHBE, COL1A2, LPL, TSPAN5, KLF5, ENC1, DENND5B, LARP6, PAMR1, SORL1, CDH13, IFITM1, TRIL, TENM3, SLC14A1, MTUS1, CCN2, VLDLR, CALHM2,
TNFSF15, IL11RA, GPR37, EHD3, CPE, COL6A2, EFEMP2, JUNB, CRELD1, UBE2L6, CRYAB, MYL5, H2AC19, HMGCL, CCNG2, CHST2, KDR, FAM114A1, GSN, GAS2, DRAM1, VCAN, AQP1, MVP, IFIT3,
ARSJ, EDNRA, LMO4, PCTP, TLE1, MYLIP, TFAP2B, TPM1, VCAM1, RBMS3, TRAM2, CRABP1, PNRC1, RASL12, CAMK2N1, FMO1, ARMCX1, KCTD12, FHL1, EYA1, FOS, TRPS1, ANGPT1, POLD4, LUM,
SERPING1, P3H2, LRP1B, GAP43, SIGLEC15, RTN1, BHLHE40, CTSO, RGS4, CDH2, MXRA5, SPATA20, CA12, ARID5B, PDZD2, HTRA1, NNMT, MAGED2, ANXA4, TNFSF18, SLC17A5, S100A4, SRPX, PDZRN3, PLSCR4,
LMCD1, RNASE4, P4HA2, MMP2, PIM1, PDCD4, SOX9, MMP10, TNFAIP3, TNIK, CEMIP, TMEM100, SDC2, PDGFRA, PPP1R3C, STON1, CALCRL, ASPN, DNAJB9, CHAC1, LOXL2, IGFBP2, ZFHX4, A2M, MXD4,
LRP10, CCN1, MFAP4, SERPINE1, SEMA3A, TNS3, TGFB2, LOX, TDO2, DACT1, MATN2, LIF, PLAC1, JAM2, CLU, PBXIP1, BBOF1, RHOC, NDNF, KDELR3, SPARCL1, MGP, MICAL1, ITGAV, TNFSF4,
RGS20, NBL1, GPC4, CTSF, CSGALNACT1, ANKRD13C-DT, PID1, SASH1, PTPRE, IGSF3, EPAS1, GDF15, ITPR1, GSDME, FBN1, ZFP36, NLRP1, WIPI1, SPOCK1, EDN1, COL5A1, DDIT4, BNC2, GPX3, ORAI3,
DCHS1, NID1, PTGS2, FRMD4A, ETHE1, OAS1, PLAT, PCOLCE, SPP1, SULF1, GPNMB, NEDD9, KIFAP3, SH3BP5, BBOX1, F2RL2, RGS16, COL11A1, BTG1, PLAU, PTX3, DCN, SELENBP1, KLF3-AS1, CCPG1,
IER3, NID2, H2BC21, CCL2, BMP5, STC1, TP53I3, FILIP1L, PDLIM1, RASL11B, IRF9, PDP1, KLHL24, SPRY1, PTPRG

Experiment: FLI1 KD HUMAN GSE27524 CREEDSID GENE 1599 UP
